Lomitapide
Homo sapiens, Enrichr library Proteomics Drug Atlas 2023

Set type: proteins whose abundance changes after treatment with a compound
Resource: https://www.nature.com/articles/s41587-022-01539-0

Up-regulated or higher (144):
ABCA13, ABHD2, ACTBL2, AEN, ALAS1, ALDH1A1, APOB, ARHGEF4, ASB1, B4GALT3, BHLHA15, BLOC1S3, BSDC1, CA3, CADPS, CBY1, CCDC110, CHSY3, COMMD5, COQ2, CPA4, CRELD2, CRPPA, CYB5D2, CYBA,
CYBRD1, CYP24A1, DENND5A, DHCR24, DNAH2, DST, EVL, EXPH5, FAM177A1, FGA, FGG, FICD, FITM2, FN1, FUBP1, FUT1, FXN, GABPB1, GATA6, GATC, GDF15, GFOD1, GJC1, GON7, GRK5,
GTF3A, H1-4, H3-3A, HES1, HEXD, HMGCR, HOXB4, HOXB7, HSPA6, IGSF8, ITPKB, KMT2B, LANCL3, LAPTM4A, MAZ, MCTP2, MDM2, MPDZ, MPV17L2, MSANTD2, MSX2, MYBPC1, MYH6, NEIL1, NET1,
OSBPL8, PARD6A, PER2, PICK1, PLD6, PLEKHA3, PPP2CA, PRDX4, PRELID1, PRELID3B, PRKCH, PTTG1IP, RAB30, RGN, RGS20, RNF111, ROGDI, RPL29, SCRN3, SEC11C, SEMG1, SIVA1, SLC19A1, SLC30A6, SLC37A1,
SLC6A17, SLC71A2, SNRPD1, SON, SPIRE2, SPRTN, SREBF1, STARD4, STYK1, SUMO2, TACC3, TBC1D31, TCIRG1, TIAM2, TIMM17A, TIMM23, TIMM23B, TLE1, TMEM177, TMEM248, TMEM39A, TMEM98, TMPO, TNFRSF12A, TOX2,
TPM1, TRIM62, TRNAU1AP, TSPAN3, TTLL4, TTPA, UBL5, UPP1, USP33, WNT10B, WNT16, ZC3H12C, ZC3H14, ZFP1, ZNF124, ZNF146, ZNF268, ZNF367, ZNF544

Down-regulated or lower (147):
EPN3, PDLIM3, EPB41L1, OASL, SEMA7A, BLOC1S4, TACSTD2, MTRF1L, NDRG2, TSPAN31, ZDHHC13, REV3L, UNC5B, HTD2, ASAH1, MKNK2, NPHP3, ACAD10, MARCKS, ARL8A, NUDT8, INO80B, PPTC7, SDHAF3, ARSG,
SARDH, MYH1, PPCDC, LAMP2, GLCCI1, ITFG2, HAL, GGT7, BMPR1A, ALDH1L2, HDHD3, DCLRE1B, TMUB2, RABAC1, ADGRE2, SYT17, TAF10, PLIN2, RMI2, ADARB1, KDELR2, PPT1, SEZ6L2, PDE2A, ALKBH1,
PSAP, ELF4, GDE1, TTYH3, NAP1L1, PDGFC, MARCKSL1, MTFMT, HBS1L, DEPTOR, LIPT1, CRCP, TMEM87A, MR1, ALKBH5, KGD4, PREX1, TMX2, GOLM1, SIRT3, SLC12A8, TMEM63A, MSX1, ZNF417, PLSCR1,
TGOLN2, TMEM184A, ACTN2, ZBTB4, RHBDF1, RECK, CREBZF, ZDHHC18, NME6, ACTL8, MLYCD, RILPL2, CNTRL, GPR161, GID8, R3HCC1L, GK5, PLEKHG5, MBP, TTC3, SLC38A7, FRS2, BCAM, F10, PPIP5K1,
POLE4, BTBD3, F8A1, CDC37, SH2B3, FAM110A, STARD10, OTC, BCL6, ALDH1L1, GLT8D1, TOMM5, MARVELD3, MUC16, ZNF189, PEX19, RNF145, ERRFI1, CUTA, NOVA1, FGB, ABHD5, SOX7, E2F1, LZTS1,
PCTP, TUB, ISL2, ADIRF, FGFR2, LIPA, KLK6, DAP, SC5D, HMBOX1, HECW2, ABHD18, IRF3, B9D1, ABHD17C, ADAM22, ANGPTL4, GSTA1, NAAA, COX10, MYL3, DBNL
